Organism: Homo sapiens
Source: Enrichr library LINCS L1000 Chem Pert Consensus Sigs
Set type: genes differentially expressed after treatment with a drug or compound
Resource: https://maayanlab.cloud/sigcom-lincs/#/Download

Up-regulated or higher (246):
ZEB1, YME1L1, ODC1, RGCC, ANXA6, BSG, CAV2, RASSF2, HUWE1, TRAM1, ME2, CP, GJA1, POLR2K, FLNA, ELAVL1, B3GNT2, CES1, PEG3, SCGB2A1, UBXN7, CLCA4, UBE2G2, GTF2I, CAPRIN1,
SET, TAGLN2, CYB5B, FADD, ASPH, KRT19, TFRC, CCDC85B, CDH11, YBX3, PODXL, PJA2, IGSF3, SHC1, ZFP36, YKT6, PAICS, RPIA, PDAP1, ZC3H13, FKBP5, ADH1B, EHBP1, PLIN1, AGT,
STOM, NACC2, F2RL1, INHBB, IVNS1ABP, SEMA3C, GPX3, KRT23, OLFM1, CCNG1, FNDC3B, ARL4C, ITGA6, ID1, TPM4, POLR1C, GPC1, CFD, CST7, CBX6, PRKAR2B, IRS2, MSL1, NFYA, TOB1,
FABP4, UGP2, PRDX6, ID4, SUCLG2, GNAS, GSTA1, CYP4B1, VSNL1, RPF1, AKAP11, CLIC4, RRS1, CDC50A, S100A9, FAM107A, CITED2, ALDH18A1, CD99, MEST, RDX, RAB11FIP1, BAZ1A, MAD2L1BP, TFDP1,
DEFA4, IGFBP3, GNAI3, SOSTDC1, SIRPA, ACSL1, HBB, ACLY, EIF4G1, GPM6A, TNFAIP1, HDGFL3, SLC25A24, PCSK6, TMEM230, TCERG1, HP, WWTR1, YWHAQ, YES1, TLN1, COL1A2, IGFBP4, MYC, ATAD2,
SRSF1, POSTN, LAPTM5, ADAM15, GRB14, ADAM9, SLPI, SPTBN1, ADA2, MBD2, PTPRF, STEAP3, CAV1, SRP72, SEMA3B, PHACTR2, MYO10, SLC16A1, EREG, ATP2B4, HIP1, NTS, TRIM22, FCN3, SELENOT,
IQGAP1, SERPINE1, EPS8L2, PEA15, DKK3, KTN1, SFRP1, CCNA2, LPL, ACTA2, MAPK1IP1L, FEZ1, KRT13, NOLC1, DST, CLASRP, CAPN7, APLP1, PRTN3, AZIN1, DCBLD2, STAT3, SON, FOLR1, UGT2B17,
ATP1A1, AREG, FXYD3, GRK2, IER3, HMGA2, ACTR2, DIRAS3, BUB1B, PPP1CB, NID1, MAL, RNASET2, NREP, NEDD9, CD74, PRKACA, EIF2S3, KRT81, KLF5, SPRR3, ELANE, BPI, EIF5A, MGLL,
PGRMC1, GNG5, RAD23B, HSPA4, MGST3, UBR5, TWSG1, ZYX, CSDE1, SDC2, GLIPR1, TFPI2, PARP4, EDN1, RIDA, HIPK1, AZU1, CALD1, AHNAK2, NRP1, B4GAT1, YIPF5, CEBPA, EYA2, TFF1,
SELENOP, COL4A2, S100A8, TGFBR3, RBP4, MATR3, ANXA1, SMARCA5, SERBP1, ORM1, APOBEC3B, CA2, GBP1, STAR, GART, CD59, SFTPD, PTP4A1, ID3, KANK2, SEC14L1

Down-regulated or lower (244):
PAGE4, DNAJB6, SIGLEC15, CXCL14, JMJD6, FBXW12, SLC7A11, HSPA6, STAMBP, TBPL1, LARP6, CHIC2, ECI1, SMPDL3A, SPINK1, TSC22D3, CAMKK2, SMAD1, TAF1D, HMGCS1, BMP2, MANF, IFI6, HYOU1, ZBTB20,
CTSK, COA3, ASAH1, GEM, PROM1, LPAR1, CXCL8, NSL1, PYROXD1, HNRNPA1, DCLK1, ZFAND6, DDIT4, FKBP4, TGFBI, ARMCX6, ETNK1, SCML1, DCXR, SPON2, PRKCZ, BHLHE40, IER5, C2CD5, ZCCHC8,
AKR7A2, PKIG, LACTB2, MLPH, TXLNA, HMGB3, STEAP1, MAGEB2, VCAM1, MBNL2, NDUFA9, ALG13, DKK1, ABHD2, DDIT3, EML3, RGS2, REXO2, GULP1, DNAJB1, GSS, ALOX15B, STC2, GOLT1B, UGCG,
NAMPT, HMOX1, ISL1, TMEM97, NANS, CDKN2A, ABCC4, JUP, SLC38A1, DNAJB14, ISG20, RTN1, TXNDC9, PLEKHA5, LY6E, HSPBAP1, LGR5, GABARAPL1, RELN, MTUS1, LGALS8, SQSTM1, CPVL, PDLIM3, PPM1H,
PLCB1, GALNT6, BAG3, PCSK1, MFHAS1, TOMM34, CHAC1, ZNF32, TRAPPC3, CLCN4, UPP1, XBP1, KLHL24, NDE1, NFIL3, PPIE, FMOD, ICAM2, FDFT1, BHLHE41, SULT1C2, CCDC59, DNAJC12, PTGS2, FGF13,
LDLRAD4, PRPS2, ANKMY2, CLEC4A, RELB, TBX3, OGFOD3, LGALS2, CST6, CILP, AGA, ALOX5, CCNG2, ATF5, NKX3-1, IGFBP6, REG3A, CSRP2, GSTT1, FIS1, TM9SF3, CTSH, ADM, SLC38A6, CTH,
ZNF721, NR4A1, DUSP5, NFKBIA, MRPL40, ASNS, PHLDA1, USP3, MCM5, PSPH, WDR45, TIMM9, TFF3, PLXND1, P2RY14, RBPMS, CD55, RNF187, TRIM8, SCN3A, RABEP2, SGPL1, CHN2, PARP12, CGA,
ENTPD4, CRIP1, CSRNP2, CEMIP, CEBPB, ABHD10, FAM162A, HNRNPH2, GDF15, MCUR1, COL11A1, IFRD1, PHGDH, CXCL2, CHMP4A, NPIPB3, SIRT1, CEACAM5, PTPN1, ATF4, SPOCK1, HSPA1A, CRELD2, CXCL5, UGDH,
KIAA0930, PHTF2, TNFAIP3, TPD52L2, SDF2L1, PDGFRL, GRAMD4, TBL1X, KRAS, ARG2, MB, NMU, AMACR, KCNJ15, TULP3, C1QTNF3, DIO2, SDC4, SAT1, PLK2, CTSA, DNAJA3, MTHFD2, ACVR1, CLGN,
APOLD1, CSF2RB, TIMM17B, SPINK2, CXCL13, NRIP3, ANKRD49, SSPN, HOXC10, RETREG2, PPP1R15A, SEL1L, HERPUD1, NSDHL, GK, STK39, TRIB3, DNAJB2, HEXB

Gene list: Gramine
